Organism: Homo sapiens
Source: Harmonizome dataset NIBR DRUG-seq U2OS MoA Box Gene Expression Profiles
Set type: drug perturbation
Association: gene-drug perturbation associations by differential expression of gene following drug perturbation
Measurement: gene expression by RNA-seq

Increased expression (8):
- ARF6 (ARF GTPase 6)
- UNC5C (unc-5 netrin receptor C)
- S100A2 (S100 calcium binding protein A2)
- MDK (midkine)
- KRT17 (keratin 17)
- MFAP2 (microfibril associated protein 2)
- PRDX2 (peroxiredoxin 2)
- S100A6 (S100 calcium binding protein A6)

Decreased expression (2):
NME1-NME2, RPL32

Gene list: BD-44-FH87_0.1uM
Dose=0.1uM, Dicyclomine, Muscarinic M1 Antagonists targeting CHRM1 (Novartis, 3042)
Link: https://pubchem.ncbi.nlm.nih.gov/compound/3042
